Organism: Homo sapiens
Source: Enrichr library LINCS L1000 Chem Pert
Set type: genes differentially expressed after treatment with a drug or compound
Resource: https://clue.io/

Up-regulated or higher (46):
- ACTL8 (actin like 8)
- ADAR (adenosine deaminase RNA specific)
- ANKRA2 (ankyrin repeat family A member 2)
- ANP32A (acidic nuclear phosphoprotein 32 family member A)
- AOX1 (aldehyde oxidase 1)
- ARHGAP25 (Rho GTPase activating protein 25)
- ASPN (asporin)
- ATXN10 (ataxin 10)
- ATXN2L (ataxin 2 like)
- BFSP1 (beaded filament structural protein 1)
- BSPRY (B-box and SPRY domain containing)
- CCL18 (C-C motif chemokine ligand 18)
- CERS4 (ceramide synthase 4)
- CETN2 (centrin 2)
- CLN8 (CLN8 transmembrane ER and ERGIC protein)
- DHRS7 (dehydrogenase/reductase 7)
- DTNA (dystrobrevin alpha)
- FOXC2 (forkhead box C2)
- GNA15 (G protein subunit alpha 15)
- GOSR1 (golgi SNAP receptor complex member 1)
- H2BC8 (H2B clustered histone 8)
- H4C3 (H4 clustered histone 3)
- HAVCR1 (hepatitis A virus cellular receptor 1)
- HEY1 (hes related family bHLH transcription factor with YRPW motif 1)
- HSPG2 (heparan sulfate proteoglycan 2)
- IKBKE (inhibitor of nuclear factor kappa B kinase subunit epsilon)
- ITIH3 (inter-alpha-trypsin inhibitor heavy chain 3)
- JPT2 (Jupiter microtubule associated homolog 2)
- KCTD5 (potassium channel tetramerization domain containing 5)
- KERA (keratocan)
- LAMB1 (laminin subunit beta 1)
- MELK (maternal embryonic leucine zipper kinase)
- MYG1 (MYG1 exonuclease)
- NOSIP (nitric oxide synthase interacting protein)
- NUP62 (nucleoporin 62)
- OAT (ornithine aminotransferase)
- PAX8 (paired box 8)
- PGM5 (phosphoglucomutase 5)
- PTPN21 (protein tyrosine phosphatase non-receptor type 21)
- RBPMS (RNA binding protein, mRNA processing factor)
- RGS2 (regulator of G protein signaling 2)
- TAF4 (TATA-box binding protein associated factor 4)
- TBC1D1 (TBC1 domain family member 1)
- TSKU (tsukushi, small leucine rich proteoglycan)
- WASHC3 (WASH complex subunit 3)
- ZNF768 (zinc finger protein 768)

Down-regulated or lower (65):
CDKN2D, KDELR2, PRKACA, ATP8B2, AGRN, PSEN2, DNAJC16, ARHGAP35, IKBKE, ABI2, CDK16, CCDC33, ZNF83, FZD7, RASA1, DLK2, KCNK5, CRK, BRCA2, OXA1L, ABCB9, PPP1R17, ZNF821, BORA, ASGR2,
GJB5, C6orf62, ITFG1, AKAP9, COMT, POU5F1P4, NUS1P3, EDA, PTK2B, CDS2, NFIB, HMOX2, HCG4B, RPL39L, GTF2E2, GHRHR, DHDDS, TP53BP1, EDNRB, OGDH, MYO10, TMEM267, ABCC3, MAPKAPK2, ZNF132,
CES1P1, PTPRF, H2AC11, ERG28, ABCE1, UFM1, GYPB, RECK, PKLR, ARID3B, CASKIN2, BNIP3, SPAG7, HES1, APOC4

Set: CPC004 HA1E 6H-oxibendazole-10.0
